# OCRL

Organism: Homo sapiens
Source: Harmonizome dataset LINCS L1000 CMAP CRISPR Knockout Consensus Signatures
Set type: gene perturbation
Association: gene-gene associations by differential expression of gene A following perturbation of gene B
Measurement: gene expression by L1000 assay

oculocerebrorenal syndrome of Lowe. This gene encodes a phosphatase enzyme that is involved in actin polymerization and is found in the trans-Golgi network. Mutations in this gene cause oculocerebrorenal syndrome of Lowe and also Dent disease. [provided by RefSeq, Jul 2008] (NCBI Entrez Gene Database, 4952)

Increased expression (249):
MAL, ZDHHC6, NREP, CD200, EVI2A, EAPP, ADH5, MAGEA3, CXCL12, ATP5F1C, MAT2B, CSTA, SELL, CEMIP, CLNS1A, WFDC2, SKIC8, MRPL19, CD40, ALDH2, RCN2, ME2, ITGAE, CETN2, LTF,
STEAP1, PHYH, PITX3, MDFIC, LY96, GCA, DOK5, CRIP1, AK4, RGS4, FDX1, LY6D, RGS10, NUSAP1, CDC42, OXA1L, MED28, ELAVL1, F2RL1, SET, ARPC5, EXOC5, CXCL8, PLP1, ARID4A,
DAZAP2, NDN, TP53I3, NEBL, ISG20, PRKCA, ANG, ESD, DEFB1, GUCY2C, CFI, PEX2, COMMD10, S100A10, MAGEA12, HOXB7, IL2RG, CLDND1, CD59, RRS1, NRN1, IFT52, SPINT2, GDI2, SELENOT,
PGAM1, FABP7, C1QBP, CGRRF1, THBS2, ANXA1, GSTO1, OLFM4, TLR4, IGFBP2, COX7A2L, ADD3, MAMLD1, ARHGAP15, NUP37, IL1R2, MT1X, ATRAID, RUBCNL, PLPBP, ARPP19, RCAN1, NIPSNAP1, SULT1B1, FAR2,
ADPRM, RMDN1, LTA4H, ANKS1B, CEL, HAUS4, ID3, B3GNT2, HSPD1, POSTN, RPA3, MICA, RNF14, OLFML3, DHRS2, BBOX1, LRRN3, PCOLCE2, YWHAZ, APEX1, YIPF5, MMD, TSPAN6, BMP4, PSMA6,
INHBA, UGP2, CSGALNACT1, IGFBP5, GEMIN2, MOCS2, DYRK4, SGCB, ICAM3, TPM4, CD9, ALDH3B2, KRT19, AURKB, PHLDA1, S100A7, DCK, LGALS13, BCL2A1, DMAC2L, GASK1B, SKP1, TREM1, GPN1, TACSTD2,
SLC35A5, PSMD10, NDUFB5, PDE4B, DUOX2, GLOD4, DLST, CEP15, RSL24D1, RPA2, PDE6D, ACSS3, RIOX2, KRCC1, ALDH3A2, GTPBP8, SRSF1, IKBKE, STON1, MOXD1, MKKS, REEP5, SLC7A7, CDC123, SSR1,
SDF2, PSMB3, ZFAND1, OXSM, H1-0, DHRS3, COX6B1, DHTKD1, CD48, SCAMP1, SINHCAF, GPR65, WASHC4, CCNA2, ATG5, TMEM230, POLR2I, ANO10, GNAI3, MMP8, SNX11, ALOX5AP, DCXR, PRDX3, ADGRE1,
S100B, GATM, CYB5R4, ARL3, DRC9, MACIR, NDP, ASH2L, TCEAL2, SULF1, PITX1, HSD11B2, VDAC2, ACAT2, GLIPR1, RHOB, TMEM14B, NHERF1, ERAP2, ADRA2A, CCNG1, TFDP2, LCP1, RHOH, MRPL39,
MT1E, TPD52L1, CYTIP, PHB2, MRPL40, VSNL1, ALB, NQO1, HLA-DRB1, B4GALT6, JPT1, AP1S1, CLTB, TMEM38B, CTSZ, LINC00623, PLS3, GARS1, LTB, NUDT21, GYPC, SPINK4, ZNF232, FAM162A

Decreased expression (249):
DNAJA3, MAP7, MGLL, SYNGR3, PTK2, NOTCH2NLA, NEAT1, BASP1, ADCY9, MTCL1, RGS5, TPSAB1, TSPAN12, APOD, PTP4A3, TGM2, AKAP8, PROM1, SIK1, FTH1, NEFH, CFB, GAREM1, AQP1, PLD3,
REEP1, WDR7, SMC1A, TOX3, GNA11, DYNLL1, KANK1, CLU, TBC1D8, LY6E, KCND3, SKIC2, AGR2, OAS3, TNS3, PPL, BAD, SIDT2, ABCC5, TRIO, DOCK9, RET, AZGP1, DUSP5, STK39,
LAMA5, MET, ITPR3, IFI6, DUSP6, ABCC4, TSPAN13, VWF, LPCAT1, ASRGL1, CXCL14, MMP1, FBLN2, AKR1C1, ACADVL, KLHDC10, KBTBD11, ABCA2, HSPA1A, DNMT1, HMGCS1, SUGP2, PTCH1, STEAP3, IRS2,
AGRN, PLXNA1, DGKZ, SCGB1D2, COL15A1, SCGB2A1, AHR, PTPN3, HSPB8, PARP12, DEGS1, GADD45A, CCL5, C3, AMIGO2, NXN, PRKCZ, SPARCL1, AP3D1, C4BPA, UPK1B, CREBBP, BCAT2, TLE1, PRSS8,
FABP4, DDAH1, ELAC2, PDPK1, PLXNB2, SPON2, GUSB, MGRN1, KANK2, PCDH17, FOXD1, TGFBI, PRRC2C, TRIM14, PDE10A, STK25, SPINK2, CTBP1, DKFZP586I1420, TTC39A, FKBP11, PLXNA2, AKR1C2, AHNAK2, SLC20A1,
ANKS1A, XK, MBL2, APLP2, MITF, IRAK1, NFATC3, NUAK1, IDO1, JMJD1C, BRD4, HAUS3, VAMP1, ZBTB20, SLC29A1, DPP4, CEBPA, SYNE1, LTBP2, ZBTB7A, DST, DNAJC2, PLXND1, PLCB3, KCTD12,
KCNK3, ZZEF1, EML3, ENTPD4, TIMP1, FBXW12, EHBP1L1, GGTLC1, RABEP2, RBBP6, CD320, RND3, LAMB1, STXBP2, ADGRF5, KIAA0930, FOXJ3, SRPK1, SCRIB, FGFR3, SLC4A2, FAM13A, MYC, SEZ6L2, RAPSN,
PHACTR2, PTPRN2, NOTCH1, TAP1, RTN2, TLE2, P4HTM, TIMP3, TUFT1, MELK, DVL1, UBR4, PTPN13, MICALL2, ZNF512B, SPRY4, NRIP3, ABCC10, RCOR1, OFD1, ATP2A2, CRIM1, SCUBE2, SPRY1, COG7,
OTUD4, EHD3, CPA3, CX3CR1, KLC1, PRKD2, NPY1R, DCLK1, PIKFYVE, ATP1B1, VARS1, CACNA1D, MYO6, DPT, TMEM41B, ZCCHC2, CACNA2D2, ELAPOR1, CUX1, HOPX, DROSHA, DUSP7, CSNK1G2, PILRB, GTF3C1,
ABCA3, VPS13A, HECTD4, WWP2, AKR1B1, ADARB1, MICAL1, CEACAM6, ITIH5, LAMP1, TMEM259, HIVEP1, PDGFD, CTSD, AKAP8L, MYO10, EIF4G3, IGF2R, TSPAN9, RBM26, RNPS1, PXDC1, SEMA3F, PIEZO1

Link: https://ncbi.nlm.nih.gov/gene/4952
